CPC014 PC3 6H-BRD-A77467113-10.0
Homo sapiens, Enrichr library LINCS L1000 Chem Pert

Set type: genes differentially expressed after treatment with a drug or compound
Resource: https://clue.io/

Up-regulated or higher (53):
PTK2B BSPRY FOXC2 WASHC3 DICER1 SMNDC1 UBE2C CCL25 FAM149B1 APOE NOX4 CDH3 RITA1 C2CD5 TAF4 HSPH1 MELK PIP4K2C CRLF2 ABCA4 ZNF586 POLD4 CYP3A43 UBQLN2 GALR2
FN1 EPOR DMWD MACROH2A1 CALU TSKU ADAM23 ADCY2 ATP6V1E1 TRAPPC3 PHGDH PRAF2 CDHR1 JAK1 KIAA0753 ERLIN1 YWHAE IGHM HSP90B1 AKAP8L CNGB3 NALF2 ASRGL1 NREP HOMER2
ADH5 SLC14A2 EDA

Down-regulated or lower (46):
- NUS1P3 (NUS1 pseudogene 3)
- NUP210 (nucleoporin 210)
- CALM1 (calmodulin 1)
- LINC01565 (long independently transcribed non-coding RNA 1565)
- OXCT1 (3-oxoacid CoA-transferase 1)
- PSME2 (proteasome activator subunit 2)
- ACSBG1 (acyl-CoA synthetase bubblegum family member 1)
- DNPH1 (2'-deoxynucleoside 5'-phosphate N-hydrolase 1)
- AFM (afamin)
- MIR9-1HG (MIR9-1 host gene)
- DNAJB1 (DnaJ heat shock protein family (Hsp40) member B1)
- ACO2 (aconitase 2)
- RECK (reversion inducing cysteine rich protein with kazal motifs)
- ID4 (inhibitor of DNA binding 4)
- BNIP3 (BCL2 interacting protein 3)
- ATP6V1F (ATPase H+ transporting V1 subunit F)
- CTDSPL (CTD small phosphatase like)
- ATRX (ATRX chromatin remodeler)
- CEP135 (centrosomal protein 135)
- RPN1 (ribophorin I)
- MAPKAPK2 (MAPK activated protein kinase 2)
- LSR (lipolysis stimulated lipoprotein receptor)
- ABCG1 (ATP binding cassette subfamily G member 1)
- GPLD1 (glycosylphosphatidylinositol specific phospholipase D1)
- BLOC1S1 (biogenesis of lysosomal organelles complex 1 subunit 1)
- BHLHE40 (basic helix-loop-helix family member e40)
- HCN2 (hyperpolarization activated cyclic nucleotide gated potassium and sodium channel 2)
- DDX3X (DEAD-box helicase 3 X-linked)
- GPR161 (G protein-coupled receptor 161)
- CARMIL1 (capping protein regulator and myosin 1 linker 1)
- DNMBP (dynamin binding protein)
- ARID5B (AT-rich interaction domain 5B)
- BRF2 (BRF2 general transcription factor IIIB subunit)
- KPLCE (KPRP N-terminal and LCE C-terminal like protein)
- CD27 (CD27 molecule)
- GADD45B (growth arrest and DNA damage inducible beta)
- PPIL2 (peptidylprolyl isomerase like 2)
- HESX1 (HESX homeobox 1)
- API5 (apoptosis inhibitor 5)
- DCAF6 (DDB1 and CUL4 associated factor 6)
- KARS1 (lysyl-tRNA synthetase 1)
- ADCY9 (adenylate cyclase 9)
- CDKL5 (cyclin dependent kinase like 5)
- SPAG7 (sperm associated antigen 7)
- STAT5B (signal transducer and activator of transcription 5B)
- ASIC2 (acid sensing ion channel subunit 2)
